Gene list: AG-99
Species: Homo sapiens
Database: Enrichr library LINCS L1000 Chem Pert Consensus Sigs
Set type: genes differentially expressed after treatment with a drug or compound
Resource: https://maayanlab.cloud/sigcom-lincs/#/Download

Up-regulated or higher (245):
TOX, TRAF5, AXL, MEP1A, ANXA3, FOXF1, ZBTB18, COL14A1, IL6ST, FCGBP, CD69, CLGN, SCML2, PTGS2, BIRC3, ASNSD1, ACKR3, SPINK1, DEFA6, PRSS3, MMP10, NTS, SCAND1, POGLUT2, FZD5,
IQGAP2, CDC45, APOA1, SCML1, RNF128, REG3A, OLFM4, TRMT13, HERC5, AKR7A2, ANG, TTC17, TFF3, SLC30A1, CSRP2, VPS28, TKTL1, ENOPH1, OPHN1, FGF2, FHL1, TPSB2, APOC3, ARHGEF40, PDLIM4,
MFAP1, RPIA, PJA1, DNAJA3, PWP1, TGFBR2, DZIP1, MTF2, LYN, ANK2, PTBP2, LIN28A, CLU, STXBP6, AZGP1, S100P, DHRS2, ALB, TMED5, COL6A2, PNMA1, FUBP1, BLM, SPC25, OGN,
GPC3, KCTD12, SELE, KCNJ16, CDKN1B, G0S2, FAR2, CAV1, TNFRSF10B, SLC26A3, JADE3, GK, CCN1, ALDH1A2, PRR5L, TUBB2B, TUBB2A, B4GALT6, CDC20, A1CF, ROBO1, GREM1, MGAM, APOA2, BBS10,
CGRRF1, ITIH5, PEG10, KIF23, ZNF302, KCNMA1, FBXO5, MEIS2, CD40, SPRY2, PITPNC1, SGCE, ACE2, TCTA, JRKL, PAH, ENPP2, GBP1, BPI, CEACAM6, SSBP2, PGAM1, LMO3, PTPRN2, ELP5,
HAT1, FERMT2, PPAT, PLK1, PEBP1, CYBRD1, PTGER4, COL4A6, NGRN, RBP4, CXCL1, ZFP36L1, CD200, PAK1, MAGEA1, RSF1, SERF2, GPM6B, PLPBP, NELFE, SATB2, CETN2, AHCYL1, TSPAN7, HHEX,
MAGED2, VIM, LRRC49, NDUFAF3, HMGN5, CNOT9, SERPINB6, ZNF232, SAMD4A, MAGEA3, CXCL3, DIXDC1, MIS12, CRY1, CASP1, VPS35, SERPINA1, ZW10, CPE, EDNRB, RBP1, ADCY9, STC2, SLC5A6, UGT2B28,
ADCY3, RPS4Y1, FBXO11, TUBA1A, MAGEA12, SERPINA5, MMP3, ADIRF, NAP1L3, NXT1, SHISAL1, PLPP3, SLC39A14, MSLN, DPM3, MYO5C, MANSC1, ACSL3, ALG8, NCAM1, CDKN2C, GATM, ZNF552, MNS1, CPQ,
ADD3, HEPH, POLR3G, GALNT6, FXYD6, MATN2, SDF2L1, TMT1A, DACH1, PID1, PXMP4, STK26, ABHD17A, L1TD1, DHRS9, CX3CL1, KCTD14, RXYLT1, SMTN, MYL9, PARM1, IFT70A, VCL, KLHL23, MAT2A,
PAN2, EPHB2, SPAG16, IDI1, HMGCS1, EMC6, CDC42EP3, FABP1, SPINK4, CDCA4, CXCL6, JAM3, TBX3, PAQR3, DNTT, SCUBE2, MAGEA6, ISL1, ZBTB10, VEZF1

Down-regulated or lower (246):
A2M, ABCA1, ABCC4, ACSL1, ACSL5, ACTA2, ADARB1, ADGRF5, ADM, ADRB2, AKR1B10, AKR1C2, ALDH2, ALOX5, ALOX5AP, ANGPT1, APOC1, AQP3, ASNS, ASPN, ATP2A1, AZU1, BGN, BID, C3,
CA12, CAMK2N1, CASP2, CCL5, CD163, CD2, CDK19, CEMIP, CHGB, CHP1, CKM, COL3A1, COL5A2, COL6A3, CP, CPA3, CRYAB, CSRP3, CTSB, CTTN, CYB5B, CYTIP, DEPP1, DHX32, DLX5,
DMXL2, DSE, DSP, DUSP10, DYNC1I1, DYNLT3, E2F2, ECM1, EIF2S3, ELF3, ELP1, ENTPD3, EPCAM, EPHB4, EPS8L2, ERMP1, ESRP2, EXOSC7, FABP4, FCER1A, FCN3, FGF9, FHOD3, FNDC3B, FOSL2,
GABARAPL1, GALNT10, GALNT3, GCLC, GIPC1, GNAS, GNLY, GOLGA8A, GOLM1, GPNMB, GRHL2, HBD, HEBP2, HECA, HLA-A, HLA-B, HLA-DQA1, HOXA5, HOXB2, HOXB6, HOXC10, HOXC6, HSPA8, HSPB3, IGSF3,
IKBKE, IL32, INAVA, INHBA, ITGBL1, JUNB, KANK1, KMO, KRT13, KRT18, KRT19, LAMP5, LBH, LIMS1, LOX, LPCAT3, LRRC15, LSM5, LUM, LXN, LY6D, LY96, MAGED1, MAOA, MAP3K5,
MAP7, MARCO, MBOAT7, MELK, MICU2, MMP11, MMP7, MOXD1, MUC5B, MYBPC1, MYH10, MYH2, MYL1, MYL2, MYOF, MYOT, MYOZ1, NDRG1, NEDD9, NFATC3, NHERF1, NNMT, NNT, NOL8, NOTCH3,
NOX4, NRP1, NT5DC2, NUTF2, OBSL1, OLFML2B, OPN3, P4HB, PAMR1, PAPSS1, PCLAF, PCNA, PCSK5, PDE4DIP, PDIA4, PERP, PFKM, PGD, PGGHG, PHTF2, PIK3R1, PLCB1, PLEKHB2, POLR2J2, POSTN,
PPP2R3A, PRDX1, PRODH, PRPF4, PSMD2, PTCH1, PTPN13, R3HDM1, RAB25, RAB40B, RBM3, RBM47, RELN, RETREG1, RGS4, RNPEP, RRM1, RTN1, RUNX1, S100A10, S100A11, SEM1, SEMA3C, SEMA4D, SEMA5A,
SFRP4, SGK1, SH3YL1, SHROOM2, SIK1, SLC16A6, SLC1A1, SLC2A1, SLC4A1, SLC7A5, SLN, SMURF1, SPOCK2, SPON2, STAP1, STEAP3, SUCLG2, SULF1, TACC2, TACSTD2, TARP, TCAF1, TCAP, TDO2, TGFB1,
TGM2, THBS2, TMEM132A, TMEM204, TMEM255A, TNNC1, TNNC2, TNNI2, TPD52L1, TPM2, TPM3, TTN, TUBB6, TXN, TXNDC9, TXNIP, UBAP2, VCP, YBX3, ZDHHC13, ZNF394
